Organism: Homo sapiens
Source: Harmonizome dataset CMAP Signatures of Differentially Expressed Genes for Small Molecules
Set type: small molecule perturbation
Association: gene-small molecule associations by differential expression of gene following small molecule perturbation
Measurement: gene expression by microarray

Increased expression (97):
- HLA-DPA1 (major histocompatibility complex, class II, DP alpha 1)
- REEP1 (receptor accessory protein 1)
- N4BP1 (NEDD4 binding protein 1)
- NR5A2 (nuclear receptor subfamily 5 group A member 2)
- PTPN1 (protein tyrosine phosphatase non-receptor type 1)
- SORBS2 (sorbin and SH3 domain containing 2)
- LENEP (lens epithelial protein)
- PART1 (prostate androgen-regulated transcript 1)
- CNGB3 (cyclic nucleotide gated channel subunit beta 3)
- LEFTY2 (left-right determination factor 2)
- FABP3 (fatty acid binding protein 3)
- C8A (complement C8 alpha chain)
- POU5F1B (POU class 5 homeobox 1B)
- SPAG8 (sperm associated antigen 8)
- MYO7A (myosin VIIA)
- INTS15 (integrator complex subunit 15)
- CACNG4 (calcium voltage-gated channel auxiliary subunit gamma 4)
- KLHL35 (kelch like family member 35)
- PARD6A (par-6 family cell polarity regulator alpha)
- RBM12B-AS1 (RBM12B antisense RNA 1)
- POU4F1 (POU class 4 homeobox 1)
- BMPR1B (bone morphogenetic protein receptor type 1B)
- GAS7 (growth arrest specific 7)
- PLA2G3 (phospholipase A2 group III)
- TJP3 (tight junction protein 3)
- ARHGAP44 (Rho GTPase activating protein 44)
- TUBB1 (tubulin beta 1 class VI)
- PTEN (phosphatase and tensin homolog)
- TLE1 (TLE family member 1, transcriptional corepressor)
- NOTCH4 (notch receptor 4)
- RGS12 (regulator of G protein signaling 12)
- SLC16A5 (solute carrier family 16 member 5)
- MTCP1 (mature T cell proliferation 1)
- SELENOP (selenoprotein P)
- RCE1 (Ras converting CAAX endopeptidase 1)
- EPS8L1 (EPS8 signaling adaptor L1)
- CTNND2 (catenin delta 2)
- SNX13 (sorting nexin 13)
- SAMD4B (sterile alpha motif domain containing 4B)
- DSG1 (desmoglein 1)
- MTMR7 (myotubularin related protein 7)
- PAPPA2 (pappalysin 2)
- APC (APC regulator of Wnt signaling pathway)
- RAB6B (RAB6B, member RAS oncogene family)
- WNT2B (Wnt family member 2B)
- RPS3A (ribosomal protein S3A)
- MORC1 (MORC family CW-type zinc finger 1)
- HSPB6 (heat shock protein family B (small) member 6)
- RHOT2 (ras homolog family member T2)
- IGHD (immunoglobulin heavy constant delta)
- ADAM22 (ADAM metallopeptidase domain 22)
- RNF122 (ring finger protein 122)
- IFNA8 (interferon alpha 8)
- MELTF (melanotransferrin)
- TRIM3 (tripartite motif containing 3)
- DCLK2 (doublecortin like kinase 2)
- FILIP1L (filamin A interacting protein 1 like)
- PLA2G6 (phospholipase A2 group VI)
- ATF7IP (activating transcription factor 7 interacting protein)
- OMD (osteomodulin)
- CEACAM3 (CEA cell adhesion molecule 3)
- ADGRB2 (adhesion G protein-coupled receptor B2)
- TACR1 (tachykinin receptor 1)
- PDIA2 (protein disulfide isomerase family A member 2)
- ENPEP (glutamyl aminopeptidase)
- GPR75 (G protein-coupled receptor 75)
- ALPI (alkaline phosphatase, intestinal)
- SETD1A (SET domain containing 1A, histone lysine methyltransferase)
- KIDINS220 (kinase D interacting substrate 220)
- RPL10 (ribosomal protein L10)
- SCN1B (sodium voltage-gated channel beta subunit 1)
- PRKACG (protein kinase cAMP-activated catalytic subunit gamma)
- DIO3 (iodothyronine deiodinase 3)
- LMOD1 (leiomodin 1)
- PLSCR2 (phospholipid scramblase 2)
- PRKCA (protein kinase C alpha)
- MAU2 (MAU2 sister chromatid cohesion factor)
- MVB12B (multivesicular body subunit 12B)
- LAMC3 (laminin subunit gamma 3)
- SRRT (serrate, RNA effector molecule)
- OR12D3 (olfactory receptor family 12 subfamily D member 3)
- MSX2 (msh homeobox 2)
- SPTBN5 (spectrin beta, non-erythrocytic 5)
- ZC3H7B (zinc finger CCCH-type containing 7B)
- TRMO (tRNA methyltransferase O)
- CLDN17 (claudin 17)
- EDA (ectodysplasin A)
- COPE (coat protein complex I subunit epsilon)
- NCR2 (natural cytotoxicity triggering receptor 2)
- UPK1B (uroplakin 1B)
- BCAM (basal cell adhesion molecule (Lutheran blood group))
- ARHGAP26 (Rho GTPase activating protein 26)
- DPT (dermatopontin)
- SOCS3 (suppressor of cytokine signaling 3)
- TUBA3C (tubulin alpha 3c)
- FABP7 (fatty acid binding protein 7)
- PIN1P1 (peptidylprolyl cis/trans isomerase, NIMA-interacting 1 pseudogene 1)

Decreased expression (99):
- CASZ1 (castor zinc finger 1)
- KIAA0753 (KIAA0753)
- LMAN1 (lectin, mannose binding 1)
- GPD2 (glycerol-3-phosphate dehydrogenase 2)
- TUBG2 (tubulin gamma 2)
- RAI2 (retinoic acid induced 2)
- GPX2 (glutathione peroxidase 2)
- ATAT1 (alpha tubulin acetyltransferase 1)
- ZSCAN2 (zinc finger and SCAN domain containing 2)
- TIMM50 (translocase of inner mitochondrial membrane 50)
- EYA4 (EYA transcriptional coactivator and phosphatase 4)
- MCC (MCC regulator of Wnt signaling pathway)
- SLC14A1 (solute carrier family 14 member 1 (Kidd blood group))
- PTBP3 (polypyrimidine tract binding protein 3)
- GPNMB (glycoprotein nmb)
- AURKC (aurora kinase C)
- ZBTB6 (zinc finger and BTB domain containing 6)
- POMT2 (protein O-mannosyltransferase 2)
- B3GNT2 (UDP-GlcNAc:betaGal beta-1,3-N-acetylglucosaminyltransferase 2)
- SENP2 (SUMO specific peptidase 2)
- TRIM25 (tripartite motif containing 25)
- GTF2F2 (general transcription factor IIF subunit 2)
- EDIL3 (EGF like and discoidin domains 3)
- GRAMD1C (GRAM domain containing 1C)
- FBXL7 (F-box and leucine rich repeat protein 7)
- SLC18A2 (solute carrier family 18 member A2)
- MNX1 (motor neuron and pancreas homeobox 1)
- STAG3L4 (STAG3 cohesin complex component like 4 (pseudogene))
- USP19 (ubiquitin specific peptidase 19)
- MON1B (MON1 vesicular trafficking associated B)
- PDZK1 (PDZ domain containing 1)
- SETDB1 (SET domain bifurcated histone lysine methyltransferase 1)
- NDRG4 (NDRG family member 4)
- TRPM4 (transient receptor potential cation channel subfamily M member 4)
- CYP7B1 (cytochrome P450 family 7 subfamily B member 1)
- KRT8P12 (keratin 8 pseudogene 12)
- AARSD1 (alanyl-tRNA synthetase domain containing 1)
- IPO8 (importin 8)
- RGCC (regulator of cell cycle)
- TAF4B (TATA-box binding protein associated factor 4b)
- ZNF222 (zinc finger protein 222)
- PAIP2B (poly(A) binding protein interacting protein 2B)
- PLAC8 (placenta associated 8)
- ZMAT5 (zinc finger matrin-type 5)
- EML4 (EMAP like 4)
- ETNK2 (ethanolamine kinase 2)
- NFKBIL1 (NFKB inhibitor like 1)
- ZNF778 (zinc finger protein 778)
- PLEKHF1 (pleckstrin homology and FYVE domain containing 1)
- KLF2 (KLF transcription factor 2)
- BATF3 (basic leucine zipper ATF-like transcription factor 3)
- ANKRD1 (ankyrin repeat domain 1)
- DBR1 (debranching RNA lariats 1)
- ZBTB33 (zinc finger and BTB domain containing 33)
- TSC22D4 (TSC22 domain family member 4)
- ZNF492 (zinc finger protein 492)
- STAC (SH3 and cysteine rich domain)
- GPATCH2L (G-patch domain containing 2 like)
- SLC20A2 (solute carrier family 20 member 2)
- IL36RN (interleukin 36 receptor antagonist)
- SPRYD7 (SPRY domain containing 7)
- ARMCX2 (armadillo repeat containing X-linked 2)
- PTK7 (protein tyrosine kinase 7 (inactive))
- TNFSF9 (TNF superfamily member 9)
- FBXW7 (F-box and WD repeat domain containing 7)
- IRAK4 (interleukin 1 receptor associated kinase 4)
- CEL (carboxyl ester lipase)
- NUS1P3 (NUS1 pseudogene 3)
- IL2 (interleukin 2)
- CHM (CHM Rab escort protein)
- ZNF675 (zinc finger protein 675)
- PARP3 (poly(ADP-ribose) polymerase family member 3)
- RNF125 (ring finger protein 125)
- KRT9 (keratin 9)
- ZNF137P (zinc finger protein 137, pseudogene)
- EXOC5 (exocyst complex component 5)
- FAM53B (family with sequence similarity 53 member B)
- IFT70A (intraflagellar transport 70A)
- CPAP (centrosome assembly and centriole elongation protein)
- SMG9 (SMG9 nonsense mediated mRNA decay factor)
- BACH2 (BACH transcriptional regulator 2)
- KIAA0319L (KIAA0319 like)
- ABHD17B (abhydrolase domain containing 17B, depalmitoylase)
- CMAS (cytidine monophosphate N-acetylneuraminic acid synthetase)
- PTPRS (protein tyrosine phosphatase receptor type S)
- GRTP1 (growth hormone regulated TBC protein 1)
- POLR1F (RNA polymerase I subunit F)
- CLUHP3 (CLUH pseudogene 3)
- AGMAT (agmatinase (putative))
- KPNA5 (karyopherin subunit alpha 5)
- PRKX (protein kinase cAMP-dependent X-linked catalytic subunit)
- CWF19L1 (CWF19 like cell cycle control factor 1)
- RRAGB (Ras related GTP binding B)
- GRIP2 (glutamate receptor interacting protein 2)
- IFT54 (intraflagellar transport 54)
- CLDN11 (claudin 11)
- EIF2S3 (eukaryotic translation initiation factor 2 subunit gamma)
- ZBTB22 (zinc finger and BTB domain containing 22)
- ZNF510 (zinc finger protein 510)

Set: estradiol-6718
